Organism: Homo sapiens
Source: Harmonizome dataset LINCS L1000 CMAP Chemical Perturbation Consensus Signatures
Set type: small molecule perturbation
Association: gene-small molecule associations by differential expression of gene following small molecule perturbation
Measurement: gene expression by L1000 assay

Increased expression (10):
- ACAD8 (acyl-CoA dehydrogenase family member 8)
- DOCK3 (dedicator of cytokinesis 3)
- NPDC1 (neural proliferation, differentiation and control 1)
- CD40 (CD40 molecule)
- CLCA2 (chloride channel accessory 2)
- DPP4 (dipeptidyl peptidase 4)
- DMXL1 (Dmx like 1)
- DPAGT1 (dolichyl-phosphate N-acetylglucosaminephosphotransferase 1)
- ODAM (odontogenic, ameloblast associated)
- NPIPA1 (nuclear pore complex interacting protein family member A1)

Decreased expression (36):
RPS6 PRAMEF12 AIRE GABRB2 ZNF134 KCNC3 WT1-AS HROB RPL13A SIRPG ILK RPL4 RPL6 GLRA2 INE1 NUDT2 CST8 RPL24 RPL10A C11orf16 PRR34 FGF6 ASIP RACK1 PFDN5
SYT2 UPK2 FRMD1 SLC66A3 RPL35A RPL18 PLA2G2E RPL12 PARK7 LENEP RPL8

Gene list: BRD-M94053246
